Organism: Homo sapiens
Source: CM4AI KOLF21J CRISPRi Gene Perturbation Atlas, Harmonizome

Up-regulated genes (241):
ACER2, ACTRT1, ADGRD1, AHSG, AKAP12, ANXA13, APLN, APOH, APOL1, ASB17, ATOH8, ATP5MGL, ATP8B3, AVPR1A, BCL2A1, BDKRB2, BEND7, BLTP3A, BPIFB1, BTNL9, C11orf16, C12orf57, C16orf78, C1orf198, C6orf163,
C7, C8orf74, C9, CABCOCO1, CAPN11, CAPN9, CARD9, CBR3, CCDC74B, CCDC87, CCNA1, CCNJL, CCR8, CDADC1, CDC25B, CEP128, CGB7, CHRFAM7A, CHRNA10, CIMAP1D, CMTM5, COL10A1, COX7B2, CPA2, CPA4,
CREB3, CRHBP, CROCC2, CRX, CRYGA, CRYGN, CWH43, DEFB135, DGAT2L6, DIRAS3, DNAAF1, DNAI2, DPPA3, ELAPOR2, ENDOU, ENTPD8, ERICH6B, ESPNL, ETNK2, EVPLL, EZHIP, FAIM2, FANK1, FBXW2, FGFBP1,
FKBP7, FLACC1, FNDC11, FOXN1, FTCDNL1, FXYD4, GALNTL6, GBP4, GJB1, GJB5, GJC2, GP5, GPR179, GPR37L1, GRAP, GRAPL, GZMM, HAPLN2, HCRTR2, HDAC10, HHATL, HRH2, HSPB7, ID3, IFIH1,
IFNL4, IGFL2, IQCB1, IQCJ, IRX1, IRX4, KAT6B, KCNA5, KCNE4, KCNK6, KL, KLK12, LAMA5, LAMB3, LAMP5, LDB3, LGALS14, LGALS2, LGR6, LMOD3, LOC124900192, LOC124906010, LRRN4CL, LRTM3, LTA,
LTB4R2, LY6G6C, MAP2K3, MEFV, MMP20, MOS, MPP4, MRC1, MROH7, MRPL37, MT1M, MYBPHL, MYLK2, MYO7B, NAA11, NEGR1, NOX3, NR0B2, NRIP2, NTSR2, NUDT18, NXNL1, NXPE1, NXPE2, OLAH,
OR2T8, OR3A3, OR4D2, OR52H1, OXCT2, PBOV1, PCDHB12, PDZD11, PEAK3, PHYHIP, PKDREJ, PLB1, PNMA6F, POSTN, POU2AF2, PPP1R14C, PRAP1, PRB4, PRR35, PRRX1, PRSS22, PSORS1C1, PTGFR, PTPN20, RAB40AL,
RAET1G, RBM24, RETN, RNF146, RNF224, RORC, RP1, RPS5, SERPINB5, SETD6, SHCBP1L, SHISA3, SIGLEC15, SIRPG, SIX2, SLC10A5, SLC15A5, SLC16A6, SLC17A6, SLC24A2, SLC36A2, SLC38A4, SLC5A9, SLC6A1, SLC6A2,
SLCO2B1, SMIM38, SPATA9, SPINT3, SPMIP9, SPNS2, STING1, STOML3, TANGO6, TAS1R1, TCF21, TEKT2, TM4SF1, TM9SF2, TMEM132C, TMEM250, TNFRSF13B, TNFRSF4, TOPAZ1, TOX2, TP53INP2, TPPP2, TRAF3IP3, TREH, TSHZ3,
UACA, UBAP1, UBXN11, VWC2L, WNT16, WNT7B, XBP1, ZAR1, ZBTB42, ZCCHC24, ZNF221, ZNF404, ZNF414, ZNF648, ZNF814, ZRANB1

Silenced gene: DICER1
